# GSE99112_0_v_1_upf3b_mouse

Organism: Mus musculus (genes given as human orthologs)
Source: Harmonizome dataset RummaGEO Gene Perturbation Signatures
Set type: gene perturbation
Association: gene-gene perturbation associations by differential expression of genes across RNA-seq samples from NCBI GEO
Measurement: gene expression by RNA-seq

wt mouse strain c57bl/6 /variation wildtype frontal cortex vs upf3b ko mouse strain c57bl/6 /variation frontal cortex (RummaGEO, )

Increased expression (332):
ACER2, ADAM32, ADGRL4, AGO4, AKAP12, ALG12, AMZ2, ANAPC2, ANTXR1, ARHGAP33, ARIH2, ATG4B, ATP13A4, BAK1, BDP1, BICDL1, BRD2, C1orf159, C2CD2, C4orf50, C6orf62, CACNA1B, CAD, CASP2, CATSPER2,
CATSPERG, CBARP, CCDC138, CCDC148, CCDC157, CDADC1, CDC14B, CDH24, CDON, CDR2L, CEP152, CEP250, CERK, CERS1, CFAP47, CFAP54, CHL1, CHRNA4, CIC, CLEC16A, CLEC3B, CLGN, CLPB, CNBD2, CNNM3,
CNTLN, CNTNAP1, COG1, COQ8B, COX18, CPXM1, CRTC2, CTC1, CTTNBP2, CUL9, CWH43, CYB5D1, DDX23, DDX4, DEPDC5, DET1, DGCR2, DHX37, DNAAF8, DOP1B, DSCAM, DSCAML1, DYRK1B, DZIP1, EFEMP2,
EIF2AK4, ELFN2, EML2, EMSY, EPB41L2, EPOR, ERCC8, EXOSC5, FAM13B, FAM149B1, FAM20A, FAM78B, FANCM, FASTKD3, FBF1, FBN2, FBXL18, FBXW8, FHIP2B, FIS1, FKBP15, FMNL3, FRMPD3, FURIN, GAK,
GAN, GDAP1L1, GDPD3, GIGYF2, GMIP, GNPTAB, GPATCH11, GPR107, GPR15, GRIK3, GRIP2, GSE1, GTF2H1, GTPBP6, HDAC6, HDLBP, HEATR3, HELQ, HEMK1, HIRIP3, HM13, HMGXB3, IMPA2, INPP5B, INPP5F,
INPP5K, INVS, IPO13, IPO9, IQCC, IQSEC3, IRF9, ITPRID2, KANSL1, KANSL3, KAT14, KCNH2, KCNH4, KCTD20, KIAA0408, KIAA1328, KIF17, KIF1C, KIF21B, KLHL29, KRT77, LBH, LINS1, LLGL1, LOC728743,
LRSAM1, MAPK8IP3, MASP2, MCRIP2, MEGF8, METTL16, METTL25, METTL2A, MGRN1, MICALL1, MLEC, MORN1, MSRA, MTFR1, MTG2, MTMR11, MVB12B, MYBBP1A, MYH1, MYH9, N4BP2L1, NACAD, NAGK, NDST1, NDUFAF5,
NECAP2, NIN, NNT, NOL6, NUP188, NUP214, NXPE3, NYAP1, ODR4, OGFOD1, OPRL1, OS9, PAN3, PARN, PATL1, PAXX, PCED1A, PCSK7, PER1, PER3, PHF1, PHRF1, PLEKHM1, PMAIP1, PNPO,
POLB, POLI, POLQ, POLR2M, POLR3C, POMT1, PPIP5K1, PPM1F, PPP4R1, PRELID3A, PRR14, PRRC2A, QPCTL, RAB4A, RAD52, RAD54B, RAI14, RBCK1, RBKS, RBM10, REV1, REXO4, RGS22, RHBDD2, RIOK3,
RMI1, RNF114, RNF123, RNF216, RNF31, SBF2, SBNO1, SBNO2, SCMH1, SECISBP2, SELENOI, SEMA4D, SEMA4G, SEPHS1, SFXN3, SGSH, SH3BP2, SIRT3, SLC17A5, SLC18B1, SLC19A1, SLC25A36, SLC25A41, SLC25A53, SLC26A6,
SLC26A8, SLC2A1, SLC35B1, SLC36A4, SLC43A2, SLC45A4, SLC4A3, SLC7A6OS, SLX4, SMG5, SMG7, SNTB2, SPAG4, SPEN, SPOCK2, SPRING1, SRSF4, SRSF9, ST7, STARD9, STK10, SUPT20H, SUPV3L1, SYMPK, TAOK2,
TAOK3, TATDN2, TBC1D9B, TBCD, TMEM129, TMEM183A, TMEM8B, TMTC4, TNS2, TOP3B, TPM2, TRIM41, TRIM46, TRIO, TRIT1, TRPM2, TRUB2, TSEN2, TSPAN9, TTC17, TTLL10, TUBA1C, TUBGCP6, TUT7, TWNK,
TYK2, UBA5, UBAP2, UBIAD1, UNC45A, UNKL, USP16, USP36, USP54, USPL1, UTP25, VSIG10L, VWF, WASHC2C, WDFY1, WDR83, XNDC1N, XPO6, XYLT2, ZC3H4, ZDHHC4, ZFYVE19, ZNF23, ZNF280D, ZNF335,
ZNF408, ZNF410, ZNF605, ZNF608, ZNF76, ZNRF2, ZPBP

Decreased expression (135):
ABCD3, ABI1, ABRA, ACTR2, AKR1E2, ALDH7A1, ATP5MC2, BEX2, BRCC3, BTG2, C9orf40, CAB39, CACUL1, CACYBP, CBX3, CCNC, CCNH, CD164, CD33, CDKN1B, CFAP36, CHAC2, CILP2, CMYA5, CNBP,
CORT, CSNK1A1, DLEU7, DUSP1, EIF3E, EIF3F, FAM76A, FAM8A1, FCRL2, FERMT2, FKBP1A, GDI2, GPNMB, GRAMD2B, GSDME, GTF2A1, H1-2, H3-3B, HDHD2, HEMK2, HEXB, HMGB1, HNRNPDL, HSPA1A, IARS2,
IDE, IGFN1, ITFG1, KHDRBS1, KLHL23, KRT12, LY86, LYRM4, MCUR1, MED30, MOB4, MORF4L1, MTDH, MYG1, NAA30, NAAA, NANOS1, NDUFA12, NDUFB4, NEK7, NRARP, NUDCD1, OTUD1, PAIP1, PDCD10,
PLAAT1, POLR2K, PPID, PSIP1, PTGES3, RAB14, RAB5A, RAC1, RAD23B, RASGEF1B, RGS20, RIOX2, RPL15, RPL30, RPL35A, RPL5, RPS7, RTRAF, SCARA3, SEC61G, SEMA3A, SERBP1, SLC25A34, SLC2A5, SNRPC,
SOX2, SOX9, SPI1, SPRYD7, SSB, TAF9B, TCEA1, TCEAL8, TMED2, TMED7, TMEM18, TMEM44, TMEM70, TMX3, TOB1, TRA2B, TRMT10C, TSEN15, TSPYL5, TTC19, TXNDC9, UBE2B, UBE2D2, UBE2D3, UBE2E3,
UBQLN1, UGP2, UPF3B, USP1, VAMP4, YIPF4, YME1L1, ZFP36L2, ZNF707, ZRANB2

Study: GSE99112
Link: https://rummageo.com/term-search?q=GSE99112
